Organism: Homo sapiens
Source: Harmonizome dataset Tahoe Therapeutics Tahoe 100M Perturbation Atlas
Set type: drug perturbation
Association: gene-drug perturbation associations by differential expression of gene following drug perturbation
Measurement: gene expression by RNA-seq

Increased expression (100):
PTMA, FLNB, PDE4B, PYGB, TMSB4X, RPS8, CAMTA1, ADAM10, ANP32B, ECT2, PRRC2C, RPS12, CRIM1, SET, PPP3CA, IBTK, KTN1, GBE1, HDGF, SRRM2, GOLGA4, DLG1, PICALM, ANKRD36, RPL26,
SMC3, ENOX1, RPS6, VMP1, EIF3A, SQSTM1, PLEKHA4, TMEM41B, LUC7L3, RPL37A, CD47, SERINC1, BNIP3L, RPS3, MYOF, NCEH1, WDR43, GLS2, MAP3K14, TOMM20, B2M, ASXL1, CPED1, TRIO, INPP4B,
RPL5, MLLT10, SREK1, UBA6, NPM1, S100A6, P4HA1, TMF1, RPS2, BNIP3, PHF3, KMT2E, THOC2, LPP, MXI1, ZBTB20, CALM2, ZFP36L1, EEF1G, RPL31, RBM25, RPL3, CASC3, NCKAP1, GIGYF2,
RHBDD1, OGT, ZNF292, NUP58, DUSP4, USP24, PCBP2, IWS1, RNF145, AKAP9, VPS13A, BDP1, MINDY2, LOXL3, SLTM, NKTR, TMEM65, PNN, HNRNPR, ZNHIT6, KMT2C, PPIG, ATP13A3, MYO5A, SCAF8

Decreased expression (100):
GAPDH ACTG1 TPT1 HSP90B1 LOC112694756 HSPA5 ERO1A RHOA RBMS3 FOXP1 RPL35A BMP10 PKM SCD RBM39 FUS HDLBP STAT1 IFI16 RPL13A RPS23 RPL8 ZMYND8 RPL34 STAU1
RPLP0 KPNB1 PRDX2 CITED2 RPS11 IARS1 VDAC1 PHLDA1 ARPC2 SMC4 RPS15 ARL4C PDE4D EIF4A1 P4HB PFN1 RRBP1 WSB1 CCND1 RIGI MAP1LC3B SSBP2 ZNFX1 KHDRBS1 SP100
RPL32 RPL19 RPL12 S100A10 PDIA3 FUBP1 RPS19 EEF2 PSIP1 HMGA1 LDHA SDK1 PDGFC KDM3A UBR3 EIF2AK2 TRPC4AP HMGB1 FNDC3B SEPTIN11 HNRNPD TM4SF1 CALR RPL27A GFPT1
ALDH3A2 IL6ST TXNIP PABPC1 CANX PGK1 SCAF11 ZFAND3 RPL21 MKI67 CALU BICD1 JUN HSPA4L RPS21 RPS16 TUBB TMSB10 POTEF RPL7A EIF3H GMDS RPLP2 DIAPH2 FKBP10

Set: Pravastatin (sodium)_SNU-1
Pravastatin (sodium) perturbation in SNU-1 cell line (Tahoe Therapeutics)
